Gene set: CPC017 MCF7 6H-kf 38789-10.0
Species: Homo sapiens
Database: Enrichr library LINCS L1000 Chem Pert
Set type: genes differentially expressed after treatment with a drug or compound
Resource: https://clue.io/

Up-regulated or higher (28):
- APBA1 (amyloid beta precursor protein binding family A member 1)
- ZNHIT6 (zinc finger HIT-type containing 6)
- TM4SF1 (transmembrane 4 L six family member 1)
- DLEC1 (DLEC1 cilia and flagella associated protein)
- OXA1L (OXA1L mitochondrial inner membrane insertase)
- FKBP1A (FKBP prolyl isomerase 1A)
- GAPDH (glyceraldehyde-3-phosphate dehydrogenase)
- CYP2A7 (cytochrome P450 family 2 subfamily A member 7)
- FFAR2 (free fatty acid receptor 2)
- ZNF79 (zinc finger protein 79)
- PTK2B (protein tyrosine kinase 2 beta)
- CILP (cartilage intermediate layer protein)
- KIF5C (kinesin family member 5C)
- BTD (biotinidase)
- CASP1 (caspase 1)
- ACSF2 (acyl-CoA synthetase family member 2)
- ACTG1 (actin gamma 1)
- CYLD (CYLD lysine 63 deubiquitinase)
- ZYX (zyxin)
- ADCY2 (adenylate cyclase 2)
- ZNF783 (zinc finger protein 783)
- FAM149B1 (family with sequence similarity 149 member B1)
- ZSCAN12 (zinc finger and SCAN domain containing 12)
- ABCF2 (ATP binding cassette subfamily F member 2)
- ASPN (asporin)
- KCNK5 (potassium two pore domain channel subfamily K member 5)
- ADRB3 (adrenoceptor beta 3)
- ZNHIT2 (zinc finger HIT-type containing 2)

Down-regulated or lower (26):
- AAK1 (AP2 associated kinase 1)
- ACVR1B (activin A receptor type 1B)
- ADAMTS7 (ADAM metallopeptidase with thrombospondin type 1 motif 7)
- AGRN (agrin)
- AKT3 (AKT serine/threonine kinase 3)
- AZI2 (5-azacytidine induced 2)
- BAIAP2 (BAR/IMD domain containing adaptor protein 2)
- CCNL2 (cyclin L2)
- CGREF1 (cell growth regulator with EF-hand domain 1)
- CNOT8 (CCR4-NOT transcription complex subunit 8)
- DNTTIP2 (deoxynucleotidyltransferase terminal interacting protein 2)
- EIF4B (eukaryotic translation initiation factor 4B)
- ETF1 (eukaryotic translation termination factor 1)
- FUBP1 (far upstream element binding protein 1)
- HAB1
- HEY1 (hes related family bHLH transcription factor with YRPW motif 1)
- HUS1 (HUS1 checkpoint clamp component)
- KAZALD1 (Kazal type serine peptidase inhibitor domain 1)
- LILRB3 (leukocyte immunoglobulin like receptor B3)
- LSR (lipolysis stimulated lipoprotein receptor)
- NR2C2 (nuclear receptor subfamily 2 group C member 2)
- NR2E3 (nuclear receptor subfamily 2 group E member 3)
- NTRK2 (neurotrophic receptor tyrosine kinase 2)
- RRN3 (RNA polymerase I transcription factor RRN3)
- STX1A (syntaxin 1A)
- SUB1 (SUB1 regulator of transcription)
